Organism: Homo sapiens
Source: Enrichr library LINCS L1000 Chem Pert Consensus Sigs
Set type: genes differentially expressed after treatment with a drug or compound
Resource: https://maayanlab.cloud/sigcom-lincs/#/Download

Up-regulated or higher (241):
MYBL1, RAB40B, GABRP, CEMIP, ARID5B, CCL20, EIF1AY, DDX3Y, BSG, RAD21, KIF11, VPS28, IRS2, RAPGEF2, TMEM123, DEK, EIF3F, NEK7, ANXA3, FST, CEBPD, VAMP2, NEK2, TP53I3, ARL6IP1,
EFNA1, LTBP2, SCARB2, UBE2C, ATP9A, FXR1, RARRES1, TPX2, PDK4, CDK14, LXN, PTPRK, KLHDC2, ZNF277, OPN3, TNIP1, SLC7A11, LEFTY1, SERINC1, NBR1, CCN2, KLHDC3, RB1CC1, SAV1, TSPAN8,
ZBTB18, CEP57, PCK2, KLHL24, SLC1A1, YPEL1, TOP2B, PNRC1, HSD11B2, FRAT1, CSGALNACT1, PPOX, AMIGO2, CAPNS1, CHIC2, KCNN4, TCIM, MYO6, GPSM2, YPEL5, ZNF580, UBE2S, LCN2, COL8A1, CCDC28A,
PLS3, PSIP1, POLD4, BASP1, AREG, MAT2B, NT5E, BNIP3L, GLG1, CALCOCO1, DAPK1, HAUS4, HMMR, NUPR1, MET, DHRS3, APOBEC3B, NCOA2, CLCN3, IGFBP1, RPS6KA2, CTH, SOS2, ST6GAL1, ECT2,
BTN2A2, CPM, CHIT1, TTK, TSC22D3, NIPAL3, BIRC5, RASGRP1, CDK19, DPY19L4, STK38, TXNIP, PCMTD2, PTTG1, BTG1, RPS4Y1, MPST, THBS1, SLC35E2B, EFEMP1, NCOA3, HNMT, KDM5D, GGH, TGIF1,
KRCC1, ZBTB38, FOXO1, UBE2B, MBNL2, TOP2A, TAF10, CEACAM6, IGLL1, ATG14, AK1, ANXA1, IGFBP2, TST, LPIN2, PDCD4, CD55, FAM8A1, ZBTB16, ALDH2, HACD1, SLC38A2, CREBL2, RABGAP1, POLR2I,
DHX40, JUP, TSPO, ORAI3, PSEN1, HDAC6, DLGAP5, TMEM106C, PSRC1, SUN2, HDAC5, WDTC1, IGF1R, WDR45, PADI2, FOXN3, WEE1, RBMX, GPX4, HECA, GMNN, CDK1, SPTAN1, CCNB2, CRLF1,
PLPP2, TRAM1, GABARAPL1, CCNG2, CHAC1, CENPF, RSRP1, NMRK1, FRYL, DDAH2, PIK3CA, SLC38A1, KIF20A, IGFBP4, NPDC1, VPS51, ASPM, DEPP1, RACGAP1, PLK1, ASNS, CDC25B, PAWR, RAP2A, FOXO4,
PMM1, RC3H2, GPR37, HBP1, HMGB2, NDC80, CHMP5, CDKN3, SERPINA3, CCNA2, PPP2R5C, KRAS, CDC20, TFPI, TMSB15A, PSMG2, PEG10, GRAMD2B, YWHAE, CAST, PUM2, RGCC, AKAP9, VGLL4, CAV2,
CCNG1, KIF4A, ETHE1, CCNI, RALBP1, CDKN1B, HSD17B11, NUSAP1, BAG6, CITED2, RASA1, BRD8, CLEC11A, MYH9, STMN1, AURKB

Down-regulated or lower (246):
AACS ACACA ACKR3 ACP5 ADAMTS1 ADGRL2 AGT AKR1B10 AKR1C1 ALDH18A1 ALDOC ANOS1 ARHGAP6 ARHGEF40 ARL4C ARMCX3 ASAH1 ATG101 BAG3 BHLHE40 BHLHE41 BMP4 BMP7 BST2 CCDC47
CCDC86 CCL2 CCN3 CCND1 CD36 CD74 CD93 CDC25A CDH6 CDKN1A CNDP2 COL15A1 COL16A1 COQ10B CPA3 CPE CTPS1 CXCL14 CYB5A CYCS DACH1 DDX21 DHCR24 DHCR7 DHRS11
DHRS2 DKC1 DNAJB1 DPH2 DTL EAF2 EBP EDNRB EFNB2 EGFL6 EGLN3 EHD3 ELOVL6 ESF1 FAH FAM162A FASN FASTKD5 FBLN1 FCER1A FEN1 FGFR1 FGFR3 FGL2 FHL1
FOSL1 FOSL2 G6PD GABRE GEM GGCT GJA1 GLRX2 GNPDA1 GPNMB GRIA2 GRPEL1 GRWD1 GUCY1A1 HILPDA HK1 HMGCS1 HMGCS2 HMOX1 HOMER1 HOOK2 HPGD HSP90AA1 HSPA12A HSPA1A
HSPA6 HSPA8 HSPA9 HSPB8 HSPH1 IDI1 IFI27 IFI30 IFIT1 IGF1 IL13RA2 IL17RB IL1RN INPP5A INSIG1 JMJD6 KAZN L1CAM LCP1 LPAR6 LRP4 LRRC32 LRRC59 LSS LYZ
MAF MAFB MAT2A MATN2 MCM10 MEIS1 MEIS2 MFAP4 MPPED2 MRPL3 MRTO4 MSMO1 MX1 MXRA5 NAT1 NKX3-1 NME1 NOLC1 NOP10 NOP16 NOP2 NOP56 NOTCH2 NPL NSDHL
NTRK2 PAK1IP1 PARP2 PCOLCE2 PCP4 PDZK1 PELO PEX3 PFKFB3 PLAT PLIN2 PLK2 PLN PMM2 PMP22 PNO1 PNP POLR3K POSTN PPBP PPIF PPP1R3C PPRC1 PRPF19 PSMC5
PSMD11 PSMD6 PTGER4 PTPRN2 PTRH2 PUDP PUM3 QPRT REG1A REG3A RGS2 RNF128 RRBP1 RRP15 RRS1 SCD SCG2 SCG5 SCUBE2 SDF2L1 SEMA6A SERPINA1 SHQ1 SLC19A1 SLC2A1
SLC6A8 SLIT2 SMCO4 SORBS1 SORD SPARC SPARCL1 SPHK1 SPINK1 SPON1 SPRED2 SPRY1 SPRY2 SPRY4 SQLE SRM SRPX SRSF7 SST STIP1 SUB1 TBX3 TCEAL9 TFF3 THBD
THBS4 TIGAR TIMM17A TIPIN TLE1 TPSAB1 TPSB2 TRAPPC3 TRIM9 TSLIG3A TUBB2A TXNDC9 U2AF1 UBE2N UCHL3 UMPS UTP11 UTP14A UTP18 UTP3 ZNF593

Set: TGX-115
